Organism: Homo sapiens
Source: Harmonizome dataset CM4AI KOLF21J CRISPRi Gene Perturbation Atlas
Set type: gene perturbation
Association: gene-gene perturbation associations by differential expression of gene A following perturbation of gene B
Measurement: gene expression by RNA-seq

Increased expression (219):
RASGEF1C, GABRD, CREG2, ZNF853, OTOGL, MEI1, B9D2, GFRA1, FMO3, CRACR2A, ZNF446, EPHX4, LCP1, APOO, SYCP1, CRLF2, LGALS7B, GMPR, CCDC154, MEIKIN, SOX10, GFAP, PDYN, AKR1C4, SCGB3A1,
EGFL6, ALK, JOSD2, LURAP1L, ZNF285, UPK3A, HORMAD2, RUNDC3A, KCNB1, SP7, ADAMTSL4, HPGD, OR1L6, TMEM217, GPR183, MROH6, CX3CR1, GNG10, LYNX1, C19orf38, SLC23A3, MRPL53, CCDC63, GSTM2, LMO1,
NPSR1, SULT1A3, CIITA, SFXN3, ADAD2, IDUA, ZNF583, SPATA31H1, LTB4R2, GPR34, MYH6, VN1R1, ZNF222, HEY1, SLC2A9, PAPOLB, XKRX, GBP2, TMOD4, CARD19, SMIM47, ADAMTSL4-AS2, CIMAP1B, FYB2, TEX46,
GARIN4, TAFA1, MPIG6B, DNAI7, RASD2, SYT15, DLK1, CATSPERD, GOLGA6L4, BBS5, CCR6, FAM43B, TSGA10IP, TMIE, TNFSF13B, TMEM229A, NPIPB9, GGACT, MYH15, PCDHGC3, BEST2, SHC4, SAA1, RGS22, ZFP2,
NPFF, C1QL3, SCIMP, MEP1B, DENND6B, ACOX2, KCTD21, EMP1, PCDHGA5, APBB1IP, XK, P2RX2, IGF1, RHBDL1, WDR3, GABRR3, MRAP, SOWAHD, SOWAHA, SMKR1, MYO3B, RNF112, SLC14A1, GPR18, TRADD,
FSHR, MAPT, EPHA3, HLA-G, HFE, ESPNL, ADCY4, ADAM12, C10orf105, LRRN4, C1orf185, PAQR9, IGSF10, MOG, EPHA5, AMN, PLD6, GDPD5, VAV1, IDI2, GNMT, PSG3, GSDMA, EBF3, TMEM154,
PODN, ZNF485, ASCL5, TMEM45B, KCNH1, UFSP1, DNAJC28, ABCA13, NUTM2A, DDX4, KCNJ10, GABRG1, CHRNB2, TMEM150B, TTYH2, MNX1, GBA3, ADAM21, ACY3, IL17B, SLC22A6, IRX4, MPZL2, CFAP53, CMTM2,
GPRASP1, ZNF784, HERC4, ZNF404, ZNF226, WDR53, GRAMD1C, CAVIN4, SP1, TRAP1, ZFP28, MAGOH, LSM2, SPMIP3, CRISPLD1, CORO1B, WDR5B, CDK16, TRRAP, VCAN, BCLAF1, CEP350, PYROXD1, SDC4, POLE3,
GEMIN6, ALG2, GNA14, MYG1, HIPK2, E2F8, DNAJC2, PNN, THSD4, TIGD5, PKM, SMARCAL1, TMTC2, MRPL36, ATXN7L3B, CNPY2, NRG3, ZFAND6, RAD51

Decreased expression (131):
ZNF460, YJU2, MAP3K5, IRF2BP1, WDCP, SLFN12, KLHL27, MYBPC2, ESS2, FUT1, FGD3, RGPD8, CLHC1, NUDT13, TMEM125, GJB7, ZNF341, GRID1, CLDN12, RAB30, TSPOAP1, RTL6, ZHX1, GPKOW, XG,
PLPPR2, CUTA, CTU2, RARA, ZBTB10, KXD1, H2BC10, ZNF230, PSPN, GLIS1, PCDHGA12, SOX21, LYSMD2, PRKN, RPH3A, ADH4, GHRHR, PRX, S1PR3, PRR14, ACTA1, ZNF432, ST8SIA3, SCARA5, FOXL2,
SAMD14, FAM24B, ZNF469, TNK1, UCP3, TMPRSS5, DISP3, RABGGTA, RWDD2B, RIPPLY2, SULT2B1, KLHDC1, HSF5, FES, ACE, SLC31A2, CFD, KAT2B, NABP1, TIGD2, PAMR1, PTCH2, CCDC178, GHDC, TMEM102,
TRNAU1AP, SNAI3, SLC29A2, SLC24A3, FHOD3, PCBD2, BMAL1, IL13RA1, KBTBD7, PARD3, JRKL, EIF2S2, PGAP6, ACYP1, RCAN2, MDP1, MEST, VWA2, DAAM2, OGFOD2, L1CAM, CHRM2, SAXO6, PSMA5, SHROOM2,
EML2, CDK7, IFT43, SLC27A2, SPATA6L, C6orf136, LRCH2, SAMD13, LYPD3, LYSMD4, KMT2E, VAMP4, CYB5D1, FCF1, KATNIP, NAB1, ATOX1, MOXD1, TRIM61, TMEM145, IRF3, RPP38, LEPROT, CTSK, NFATC2IP,
IKBKG, PITPNC1, ADPRM, KIF1A, GLRX2, ACAD9

Gene set: POLR2J
polymerase (RNA) II (DNA directed) polypeptide J, 13.3kDa. This gene encodes a subunit of RNA polymerase II, the polymerase responsible for synthesizing messenger RNA in eukaryotes. The product of this gene exists as a heterodimer with another polymerase subunit; together they form a core subassembly unit of the polymerase. Two similar genes are located nearby on chromosome 7q22.1 and a pseudogene is found on chromosome 7p13. [provided by RefSeq, Jul 2008] (NCBI Entrez Gene Database, 5439)
